Set: LJP009 A549 24H-GSK-429286A-10
Species: Homo sapiens
Database: Enrichr library LINCS L1000 Chem Pert
Set type: genes differentially expressed after treatment with a drug or compound
Resource: https://clue.io/

Up-regulated or higher (10):
CDS1, FXYD3, HSPB8, MAFF, MEF2C, PDE8B, RAP1GAP, SERPINA3, SERPINF1, SLC1A1

Down-regulated or lower (4):
- CD24 (CD24 molecule)
- MAGEA3 (MAGE family member A3)
- MAGEA6 (MAGE family member A6)
- TPM1 (tropomyosin 1)
